Organism: Homo sapiens
Source: Enrichr library LINCS L1000 Chem Pert
Set type: genes differentially expressed after treatment with a drug or compound
Resource: https://clue.io/

Up-regulated or higher (36):
- KLF4 (KLF transcription factor 4)
- DDX17 (DEAD-box helicase 17)
- MICALL1 (MICAL like 1)
- FST (follistatin)
- GREM1 (gremlin 1, DAN family BMP antagonist)
- BTG2 (BTG anti-proliferation factor 2)
- MSMB (microseminoprotein beta)
- RHOV (ras homolog family member V)
- LPXN (leupaxin)
- ZNF580 (zinc finger protein 580)
- HDGFL3 (HDGF like 3)
- MAGEA3 (MAGE family member A3)
- C6orf62 (chromosome 6 open reading frame 62)
- AZGP1 (alpha-2-glycoprotein 1, zinc-binding)
- NEFL (neurofilament light chain)
- MFAP5 (microfibril associated protein 5)
- MAPK1IP1L (mitogen-activated protein kinase 1 interacting protein 1 like)
- DDIT4 (DNA damage inducible transcript 4)
- TUSC3 (tumor suppressor candidate 3)
- ASNS (asparagine synthetase (glutamine-hydrolyzing))
- NPY1R (neuropeptide Y receptor Y1)
- SERINC3 (serine incorporator 3)
- ERAP2 (endoplasmic reticulum aminopeptidase 2)
- ADH1B (alcohol dehydrogenase 1B (class I), beta polypeptide)
- P2RX5 (purinergic receptor P2X 5)
- CD36 (CD36 molecule (CD36 blood group))
- TSPAN8 (tetraspanin 8)
- PHGDH (phosphoglycerate dehydrogenase)
- MTHFD2 (methylenetetrahydrofolate dehydrogenase (NADP+ dependent) 2, methenyltetrahydrofolate cyclohydrolase)
- BCL11B (BCL11 transcription factor B)
- FMO2 (flavin containing dimethylaniline monoxygenase 2)
- MAGEA6 (MAGE family member A6)
- UGT2B28 (UDP glucuronosyltransferase family 2 member B28)
- SLCO1B3 (solute carrier organic anion transporter family member 1B3)
- ANXA1 (annexin A1)
- EIF4EBP1 (eukaryotic translation initiation factor 4E binding protein 1)

Down-regulated or lower (23):
- AKR1C3 (aldo-keto reductase family 1 member C3)
- ASS1 (argininosuccinate synthase 1)
- AUTS2 (activator of transcription and developmental regulator AUTS2)
- CLIC3 (CLIC family member 3)
- CLU (clusterin)
- GSTM3 (glutathione S-transferase mu 3)
- HILPDA (hypoxia inducible lipid droplet associated)
- HNRNPL (heterogeneous nuclear ribonucleoprotein L)
- HOPX (HOP homeobox)
- LGALS1 (galectin 1)
- LYPD1 (LY6/PLAUR domain containing 1)
- MKNK1 (MAPK interacting serine/threonine kinase 1)
- MXRA7 (matrix remodeling associated 7)
- PAPSS2 (3'-phosphoadenosine 5'-phosphosulfate synthase 2)
- PLAAT3 (phospholipase A and acyltransferase 3)
- PRPF4 (pre-mRNA splicing tri-snRNP complex factor PRPF4)
- QPRT (quinolinate phosphoribosyltransferase)
- RNASE1 (ribonuclease A family member 1, pancreatic)
- S100A8 (S100 calcium binding protein A8)
- SFN (stratifin)
- TARBP1 (tRNA guanosine 2 -O-methyltransferase TARBP1)
- TTC39A (tetratricopeptide repeat domain 39A)
- VDAC1 (voltage dependent anion channel 1)

Set: LJP009 PC3 24H-RAF 265-0.12
